# CPC019 A549 6H-BRD-K98824517-10.0

Organism: Homo sapiens
Source: Enrichr library LINCS L1000 Chem Pert
Set type: genes differentially expressed after treatment with a drug or compound
Resource: https://clue.io/

Up-regulated or higher (97):
AAK1, ACBD3, ACKR4, ADCY9, AFF1, ALMS1, APOE, AQP9, ARHGAP33, ARHGAP35, ARSD, ATP2B2, ATP6V0A1, AURKA, BTF3P11, C11orf71, C1QA, CACNG4, CCDC144A, CCKBR, CD44, CD80, CMPK1, CPNE3, CSNK1A1,
CYP51A1, DMWD, DNTTIP2, DSN1, DTNA, EIF2S1, EN1, EPS8, EPS8L1, FBXL12, GNAI3, GPATCH1, GPR22, HAVCR1, HEMK1, HNRNPA3, HTR2C, HTR3A, HUNK, HUS1, ICAM2, IL22RA1, INTS9, ITGA2B, ITGA8,
ITGB3, ITGBL1, JPT2, KCNJ5, KCNMA1, LEPR, LHCGR, LIMCH1, LSM14A, LY75, MPIG6B, MSX1, NOS3, NPAS1, NPBWR2, NPR2, NPRL3, NPY, NR2E3, NR2F6, NRP1, PATJ, PCLAF, PDIA5, PIGF,
PKP3, PLEKHH3, PLXND1, PMP22, PMPCA, POU3F1, PPFIBP2, PVALB, RALBP1, RB1, SMYD3, ST3GAL6, STUM, SYNRG, SYT11, TAF6, TALDO1, TANC2, TDRD3, TRIM13, UBQLN2, WFDC8

Down-regulated or lower (43):
- APOC4 (apolipoprotein C4)
- SCARB1 (scavenger receptor class B member 1)
- CREB1 (cAMP responsive element binding protein 1)
- CALM1 (calmodulin 1)
- FAM13A (family with sequence similarity 13 member A)
- GABRR2 (gamma-aminobutyric acid type A receptor subunit rho2)
- EDNRB (endothelin receptor type B)
- KRT8P12 (keratin 8 pseudogene 12)
- HLA-DRA (major histocompatibility complex, class II, DR alpha)
- ANGPT2 (angiopoietin 2)
- SDHAF3 (succinate dehydrogenase complex assembly factor 3)
- IPO13 (importin 13)
- NMT1 (N-myristoyltransferase 1)
- ATP2A3 (ATPase sarcoplasmic/endoplasmic reticulum Ca2+ transporting 3)
- CRYZ (crystallin zeta)
- FASTKD2 (FASTK mitochondrial RNA regulator 2)
- ADCK2 (aarF domain containing kinase 2)
- SKP1 (S-phase kinase associated protein 1)
- BCAT2 (branched chain amino acid transaminase 2)
- CIB2 (calcium and integrin binding family member 2)
- ASGR2 (asialoglycoprotein receptor 2)
- DPY19L2P2 (DPY19L2 pseudogene 2)
- GPRASP3 (G protein-coupled receptor associated sorting protein family member 3)
- GTPBP1 (GTP binding protein 1)
- CACYBP (calcyclin binding protein)
- BMP15 (bone morphogenetic protein 15)
- CLUL1 (clusterin like 1)
- EGFR (epidermal growth factor receptor)
- SASH3 (SAM and SH3 domain containing 3)
- COG7 (component of oligomeric golgi complex 7)
- EVA1B (eva-1 homolog B)
- WDR26 (WD repeat domain 26)
- DUSP1 (dual specificity phosphatase 1)
- TNFRSF4 (TNF receptor superfamily member 4)
- NGRN (neugrin, neurite outgrowth associated)
- USP14 (ubiquitin specific peptidase 14)
- ADAM23 (ADAM metallopeptidase domain 23)
- B3GALT1 (beta-1,3-galactosyltransferase 1)
- DHRS2 (dehydrogenase/reductase 2)
- ZNF862 (zinc finger protein 862)
- UFM1 (ubiquitin fold modifier 1)
- FKBP4 (FKBP prolyl isomerase 4)
- CACNB1 (calcium voltage-gated channel auxiliary subunit beta 1)
